Increased/decreased  ACE2  cell surface abundance in HuH-7
Homo sapiens, BioGRID ORCS

A focused CRISPR screen targeting 833 genes was carried out in liver-derived HuH7 ACE2-enriched cells to identify cell type specific positive and negative regulators of ACE2 surface abundance.

Cells: HuH-7 (Hepatoma Cell Line)
Setup: Timecourse, 14 Days
Phenotype: protein/peptide distribution
Library: CRISPRn focused 833 genes (Sherman, 2022) (CRISPRn, knockout, Cas9)
Format: Pool, positive and negative selection
Genes scored: 831
Analysis: MaGeCK
Hit criterion: Score.1 (Log2FC) < -1.0 AND Score.2 (FDR) < 0.05 OR Score.3 (Log2FC) > 1.0 AND Score.4 (FDR) < 0.05
Study: Sherman EJ (2022), PMID 35231079

Hits (34):
- BAMBI (BMP and activin membrane bound inhibitor): Log2FC 2.45
- NR6A1 (nuclear receptor subfamily 6 group A member 1): Log2FC 2.38
- STAG2 (STAG2 cohesin complex component): Log2FC 2.31
- ZNF217 (zinc finger protein 217): Log2FC 2.27
- GREB1L (GREB1 like retinoic acid receptor coactivator): Log2FC 2.08
- CHD8 (chromodomain helicase DNA binding protein 8): Log2FC 1.84
- HHEX (hematopoietically expressed homeobox): Log2FC 1.83
- STK11 (serine/threonine kinase 11): Log2FC 1.7
- KMT2D (lysine methyltransferase 2D): Log2FC 1.36
- MIDN (midnolin): Log2FC 1.35
- NR5A2 (nuclear receptor subfamily 5 group A member 2): Log2FC 1.32
- UROD (uroporphyrinogen decarboxylase): Log2FC 1.32
- SCAP (SREBF chaperone): Log2FC 1.27
- MIB1 (MIB E3 ubiquitin protein ligase 1): Log2FC 1.17
- CLTC (clathrin heavy chain): Log2FC 1.03
- FBXO22 (F-box protein 22): Log2FC -1.02
- AJUBA (ajuba LIM protein): Log2FC -1.05
- TFAP4 (transcription factor AP-4): Log2FC -1.09
- BCL9L (BCL9 like): Log2FC -1.1
- ARNT (aryl hydrocarbon receptor nuclear translocator): Log2FC -1.21
- PCBD1 (pterin-4 alpha-carbinolamine dehydratase 1): Log2FC -1.21
- ACVR1 (activin A receptor type 1): Log2FC -1.23
- BRD4 (bromodomain containing 4): Log2FC -1.24
- TRIM28 (tripartite motif containing 28): Log2FC -1.29
- BRD2 (bromodomain containing 2): Log2FC -1.3
- CHD7 (chromodomain helicase DNA binding protein 7): Log2FC -1.4
- BRPF1 (bromodomain and PHD finger containing 1): Log2FC -1.58
- HNF4A (hepatocyte nuclear factor 4 alpha): Log2FC -1.7
- WDR82 (WD repeat domain 82): Log2FC -1.85
- SMAD4 (SMAD family member 4): Log2FC -1.94
- KAT6A (lysine acetyltransferase 6A): Log2FC -2.14
- EP300 (EP300 lysine acetyltransferase): Log2FC -2.21
- PIAS1 (protein inhibitor of activated STAT 1): Log2FC -2.44
- ACE2 (angiotensin converting enzyme 2): Log2FC -3.58
